# Buspirone-196 mg/kg in CMC-Rat-Heart-3d

Organism: Rattus norvegicus
Source: Enrichr library DrugMatrix
Set type: genes differentially expressed in rat or human cells and tissues after a compound
Resource: https://ntp.niehs.nih.gov/drugmatrix/

Up-regulated or higher (290):
Banf1, Atp5f1a, Asic3, Dusp11, Nomo1, Popdc2, Mybpc3, Smad5, Gstp1, Rps7-ps20, Vegfa, Cic, Clta, Rpsa, Adora3, Cnot10, Rps5, Tnfrsf12a, Prkar1a, Alkbh3, Pecr, Ldhal1, Enc1, Tagln2, Ndufs2,
Med1, Slc25a3, Sik1, Rpl29, Fgf9, Rgs2, Xirp1, Ptp4a3, Uqcc2, Stt3b, Inhbe, Nek9, Txnip, Galnt2, Pkp2, Acat1, Tgoln2, Coq3, Pdk4, Fmc1, Mrpl4, Hrg, Dnpep, Os9, Vps25,
Adamts1, Emc10, Ttc19, Tsc22d4, Vegfb, Atp6v1f, Ndufs6, Fbxw5, Kmt2b, Ifngr1, Qki, Scn4a, Eif4a1, Eif3h, Atp5po, Ncoa1, Hdip1, Acadl, Esd, Klc1, Acta1, Rps15, Ap2m1, Lrpprc, Sparcl1,
Akt1, Sars1, Mrps35, Col2a1, Lmcd1, Tpt1, Pmpca, Gsta2, Timm10, RGD1564906, Uqcrh, Chkb, Dyrk2, Acot13, Ndufa5, Urod, Ccl2, Cebpd, Cisd3, Cox6a2, Slc4a1ap, Bola1, Chst10, Ldb3, Trak1,
Atp5f1c, Dennd2b, Kcnt1, Alas1, Dnajc15, C19h1orf198, Rps17, Selenow, Hspa8, Ndufb10, Mdh1, Obscn, Vps51, Ier2, Dhrs7c, Araf, Klf4, Rd3l, Sod1, Cox18, Ckm, Htra3, Arpin, Dnlz, Ccn2,
RGD1561181, Dram2, Bag1, Rrad, Mmp2, Cryab, Sertad1, Tgm2, Fth1, Myl3, Fos, Hip1, Rpl32, Plcg1, Acads, Ccdc141, Plec, Pdlim3, Mif, Ank2, Tarbp2, Dapk1, Actn2, Sesn1, Park7,
Penk, Pde4dip, Carhsp1, Diaph1, Lgals1, Akt2, Sparc, Fam162a, Dot1l, Cd74, Inpp5a, Btg2, Rnaset2, Atp5mf, Selenom, Hk1, Ifrd1, Tmem252, Cav3, Akap17a, Col6a1, Hnrnpm, Kars1, Lmod2, Rps10,
Ptcd3, Klf9, Fam76a, Cfl1, Abra, Glul, Acy1, Per1, Mrps28, Adsl, Dcph1, Tacr1, Ran, Psmb4, Sgta, Bri3, Rbis, Cxcl1, Atf3, Tnni3, Cox5a, Ankrd13c, Fabp4, Son, Dsp,
Slc25a30, Tfam, Spop, Mfn1, Lamp1, Cops2, Cdk19, Hspa5, Chd7, Mdh2, Mpst, Egr1, Wsb2, Pde4b, Luc7l2, Cct2, Nisch, Pts, Mtx2, Smarcd3, Cuta, Hdac5, Nop10, Phlda1, Ets2,
Mxd4, Anapc5, Csrp3, Pdlim1, Ghdc, Junb, Vdac2, Hddc3, Rps6, Tpm1, Etfb, Lama4, Bag3, Ywhae, Cd63, Glod5, Trim72, Cox8b, Ehd1, Nlgn2, Col6a3, Arhgap21, Depp1, Itgb1bp2, Pitpnb,
Irf2bpl, Rps19, Nme2, Rps11, Ugp2, Slc4a3, Rpl10, Hsd17b10, Rrbp1, Rsl1d1, Capn15, Man1c1, Tmed9, Rps3a, Tln1, Hand1, Tob2, Ttc7b, Psma4, Ccng1, Sulf2, Gpc1, Usp2, Perp, Sh3bgr,
Chchd3, Ldhb, Fam111a, Arl6ip5, Jun, Scn1b, Adprhl1, Zfp36, Hypk, As3mt, Cpt1b, Rnasek, Mrps15, Lgals3, Rpl35a

Down-regulated or lower (310):
Acaa2, Acsl1, Adamtsl4, Afg3l2, Agl, Alas2, Aldh6a1, Alox15, Amhr2, Anp32e, Arid2, Atad1, Atp1b3, Atp5mc1, Atp5mc2, Atp5mc3, Atp5pb, Atp6v1c1, Azi2, Babam2, Bcas2, Bckdhb, Bckdk, Bmal1, Bola3,
Btbd1, Bzw1, C17h6orf62-ps1, C18h18orf32, Ca3, Calm2, Calm3, Canx, Card19, Casq2, Cav1, Cavin1, Cavin2, Cavin3, Cbr4, Cbx6, Ccdc47, Ccn3, Ccnd2, Ccni, Cd1d1, Cd36, Cd48, Cdc42, Cep19,
Chtopl1, Ciapin1, Cidea, Cisd1, Clic2, Clpx, Clu, Clybl, Cnn1, Cnot8, Coa5, Col4a1, Col4a5, Copa, Cops9, Coq10a, Cox10, Cox7a2l, Cpd, Cpeb4, Cs, Csde1, Cul3, Cyb5a, Cycs,
Dars1, Dcn, Degs1, Dek, Dlat, Dstn, Dus1l, Dynll1, Echs1, Eef2, Egln3, Eln, Ercc3, Fam174a, Fbln5, Fbxl5, Fech, Fhl2, G0s2, Gask1b, Gdi2, Gfm1, Gja1, Gnb1, Gpx3,
Hacd2, Hadh, Hadhb, Hbs1l, Hfe, Hibadh, Higd2a, Hipk1, Hnrnpa1, Hopx, Hprt1, Hsbp1, Hspb6, Hspb8, Hspe1, Ibsp, Id3, Idh3g, Igfbp5, Immt, Inha, Irf7, Isca1, Itm2c, Ivd,
Ivns1abp, Kansl2, Kat2b, Kgd4, Khk, Pnp, Lamtor3, Ldha, Lhfpl6, Lias, LOC685548, LOC690109, Lrrfip2, Ltbp4, Maf1, Map3k12, Mcee, Mcrip2, Med10, Mgp, Mims1, Mpc1, Mrfap1, Mrpl16, Mrpl27,
Msantd4, Mtch2, Mtus1, Nap1l4, Napa, Ndufaf8, Ndufb11, Ndufb5, Nedd4, Nek7, Nfib, Nnt, Npc2, Npm1, Nrbp2, Nudt4, Obscn, Ogt, Osbpl9, Pacsin2, Pcbp1, Pcmtd2, Pcsk6, Pdk1, Pgam1,
Pgk1, Pgm2, Pkig, Plekhb2, Pln, Plpp3, Pmvk, Pnpla2, Pnrc1, Pnrc2, Pole4, Polr2f, Popdc1, Ppa1, Ppfibp1, Ppif, Ppm1b, Ppp1cc, Ppp1r18, Ppp1r3c, Ppp2ca, Ppp2r1b, Prc1, Prdx2, Prph,
Psma1, Psmb3, Psme4, Ptpn11, Puf60, Pyroxd2, Rab11a, Rab11b, Rangrf, Rarres2, Rb1, Rcan2, Rdh14, Retsat, Rgs4, Rhoa, Rhot1, Rmnd5a, Rnf10, Rnf114, Rpl10a, Rpl12, Rpl23, Rpl39, Rpl6,
Rps20, Rraga, Rras2, Rsad2, RT1-Da, Rtl8a, Sae1, Samm50, Sar1b, Sccpdh, Scn7a, Scoc, Scp2, Sdcbp, Sdhb, Sdhd, Sec11a, Sec31a, Selenof, Selenop, Sephs1, Serf2, Serp1, Sert1, Sf3b2,
Slain2, Slc16a1, Slc25a20, Slc25a4, Slc35f5, Slc38a2, Sln, Snapin, Snw1, Snx3, Sod2, Sorbs1, Sox18, Spink8, Sptbn1, Srsf5, Stmn1, Suclg1, Dst, Sypl1, Tbc1d2b, Tcp1, Thada, Timm17a, Timm21,
Tjp1, Tmcc2, Tmed2, Tmem126a, Tmem147, Tmem256, Tmem38a, Tmem80, Tmpo, Tns1, Tpm2, Tpm4, Tprg1l, Tspan3, Tuba1b, Tubb4b, Tubb5, Txlnb, Txn1, Ube2b, Ube2g1, Ubqln1, Ucp1, Ucp2, Uqcrc2,
Vdac3, Vim, Vps29, Wdr13, Wls, Xpo7, Ybx1, Ybx3, Ythdf3, Ywhah
